Organism: Homo sapiens
Source: Harmonizome dataset LINCS L1000 CMAP Chemical Perturbation Consensus Signatures
Set type: small molecule perturbation
Association: gene-small molecule associations by differential expression of gene following small molecule perturbation
Measurement: gene expression by L1000 assay

Increased expression (1):
- INSIG1 (insulin induced gene 1)

Gene set: CAY-10594
